PPFIA1
Homo sapiens, Harmonizome dataset CM4AI KOLF21J CRISPRi Gene Perturbation Atlas

protein tyrosine phosphatase, receptor type, f polypeptide (PTPRF), interacting protein (liprin), alpha 1. The protein encoded by this gene is a member of the LAR protein-tyrosine phosphatase-interacting protein (liprin) family. Liprins interact with members of LAR family of transmembrane protein tyrosine phosphatases, which are known to be important for axon guidance and mammary gland development. This protein binds to the intracellular membrane-distal phosphatase domain of tyrosine phosphatase LAR, and appears to localize LAR to cell focal adhesions. This interaction may regulate the disassembly of focal adhesion and thus help orchestrate cell-matrix interactions. Alternatively spliced transcript variants encoding distinct isoforms have been described. [provided by RefSeq, Jul 2008] (NCBI Entrez Gene Database, 8500)

Set type: gene perturbation
Association: gene-gene perturbation associations by differential expression of gene A following perturbation of gene B
Measurement: gene expression by RNA-seq

Increased expression (227):
FAM3D, GPR55, SLC46A3, CX3CL1, PGAM2, PCDHB6, TM4SF4, OSGIN1, MYBPC3, PEAR1, C6orf58, COLEC10, CHRND, HBA2, P2RY6, TSSK4, CFHR5, XPNPEP2, UPK3B, TXLNB, CEMP1, CHADL, DNAJC5G, BATF, GYPB,
TNIP3, GNRH1, SPINK13, CAPS, LGALS2, MYO1A, TMC2, PRR22, SLC22A9, RBM39, BTBD16, SHD, DRGX, C12orf71, SLC9C2, THRSP, GADL1, ABCG4, TNFRSF9, C1orf146, MS4A15, ARPP21, KCNIP3, FAM81B, CYP26C1,
SPATA31G1, GARIN1A, DIPK2B, MAB21L4, TMEM275, IRAG2, ERVW-1, GBP3, RCVRN, PKD2L1, PLCZ1, MAJIN, TMEM225B, CIMAP2, SPMIP9, TEKTL1, CIMIP2C, EPCIP, CIMAP1C, H4C12, RHEX, H3C14, EZHIP, CEACAM7, TMPRSS5,
TRIM31, MIP, NHLRC1, IL4, MEX3B, ULBP3, CATSPER3, MEOX1, CALCA, HPR, PCDHA3, ZAN, SLC12A3, PIRT, TSPAN8, ARL14EPL, FAM107A, PXDC1, TARM1, VCX3B, PGA3, MTMR11, SBSN, ACTL8, CD22,
HAMP, DES, GNG8, MAGEB17, PRSS54, TBC1D28, ANKS4B, PRR15L, ALOX15B, ACKR3, NUTM2F, POU3F2, ZCCHC18, POTEF, GH2, CHRM1, CFI, ZNF534, IL13, ISL2, C18orf63, THTPA, CXCR5, KCNK7, CDHR4,
CCL25, TIGD3, MAGEA2B, SLC32A1, OAZ3, CLEC4E, MCIDAS, FIBIN, ODF4, LRRC36, VWA3A, PMP2, P2RX2, EMILIN1, RP1, TSPAN16, CHRDL2, LAMB3, VWC2L, NLRP1, NLRP9, ASCL2, ETV3L, C1orf185, DEFB126,
TEX29, GOLGA8K, ANKRD30B, TSSK1B, CCDC170, QRFP, SLC38A3, CDCP2, GTF2A1L, APOL6, LCP2, TRPM5, PCDHA13, TEX38, KLK7, TBX1, PADI1, PADI6, SLC6A20, B4GALNT1, TGM4, SLC4A1, POU5F2, ADAM29, RGPD6,
TNNI3, VASN, SYNE1, ZFP30, EIF2B3, ADCY5, PRDM5, IMMP2L, RAP1GDS1, ERMARD, KCTD2, PNO1, RIMS1, LGALS3BP, THAP3, IGIP, PPP4R4, CFAP53, TENM4, TDRD3, TNFRSF10B, GGTA1, SNAPC4, NUDT17, IL32,
BEND7, ADAMTS17, JAG2, KBTBD12, KY, IL17D, SUSD2, PLCL2, LYPD1, FAM78A, ZFP36, ARL4D, USP1, SLC25A53, ATL2, ZNF322, ASAP2, RBBP7, STRADA, IDH3A, MOK, ST8SIA3, KCNB2, C21orf58, LAGE3,
VRK1, CSMD2

Decreased expression (103):
- KCND3 (potassium voltage-gated channel subfamily D member 3)
- STAR (steroidogenic acute regulatory protein)
- GDA (guanine deaminase)
- RSPH10B2 (radial spoke head 10 homolog B2)
- MRLN (myoregulin)
- IGFBP7 (insulin like growth factor binding protein 7)
- MAGEA4 (MAGE family member A4)
- MBOAT4 (membrane bound ghrelin O-acyltransferase MBOAT4)
- ZNF597 (zinc finger protein 597)
- ADAM21 (ADAM metallopeptidase domain 21)
- GREM2 (gremlin 2, DAN family BMP antagonist)
- LTC4S (leukotriene C4 synthase)
- ABCA12 (ATP binding cassette subfamily A member 12)
- NR2E3 (nuclear receptor subfamily 2 group E member 3)
- ELF4 (E74 like ETS transcription factor 4)
- CYP2J2 (cytochrome P450 family 2 subfamily J member 2)
- SYTL4 (synaptotagmin like 4)
- REEP6 (receptor accessory protein 6)
- SLC6A13 (solute carrier family 6 member 13)
- SOST (sclerostin)
- TREH (trehalase)
- ARSI (arylsulfatase family member I)
- LHX6 (LIM homeobox 6)
- IBSP (integrin binding sialoprotein)
- UBXN10 (UBX domain protein 10)
- SPMIP3 (sperm microtubule inner protein 3)
- NMBR (neuromedin B receptor)
- FAM240C (family with sequence similarity 240 member C)
- FGFR3 (fibroblast growth factor receptor 3)
- MORN5 (MORN repeat containing 5)
- TTLL13 (tubulin tyrosine ligase like 13)
- SERPINE1 (serpin family E member 1)
- ANKFN1 (ankyrin repeat and fibronectin type III domain containing 1)
- MLANA (melan-A)
- SYTL5 (synaptotagmin like 5)
- NBEAL1 (neurobeachin like 1)
- MTTP (microsomal triglyceride transfer protein)
- EPHA5 (EPH receptor A5)
- TUBGCP6 (tubulin gamma complex component 6)
- PPFIA1 (PPFI scaffold protein A1)
- RPGRIP1 (RPGR interacting protein 1)
- CHMP2B (charged multivesicular body protein 2B)
- KCNH6 (potassium voltage-gated channel subfamily H member 6)
- TSEN15 (tRNA splicing endonuclease subunit 15)
- KDM2A (lysine demethylase 2A)
- BTBD17 (BTB domain containing 17)
- CCDC60 (coiled-coil domain containing 60)
- TAOK2 (TAO kinase 2)
- METTL22 (methyltransferase 22, Kin17 lysine)
- CD320 (CD320 molecule)
- SLC22A2 (solute carrier family 22 member 2)
- PDCD5 (programmed cell death 5)
- WDR5 (WD repeat domain 5)
- NECAB3 (N-terminal EF-hand calcium binding protein 3)
- TMEM177 (transmembrane protein 177)
- ANPEP (alanyl aminopeptidase, membrane)
- CTRL (chymotrypsin like)
- BMAL2 (basic helix-loop-helix ARNT like 2)
- TRPM3 (transient receptor potential cation channel subfamily M member 3)
- IARS2 (isoleucyl-tRNA synthetase 2, mitochondrial)
- IL12RB2 (interleukin 12 receptor subunit beta 2)
- DCAF4 (DDB1 and CUL4 associated factor 4)
- CD47 (CD47 molecule)
- UTP6 (UTP6 small subunit processome component)
- ENDOD1 (endonuclease domain containing 1)
- SCUBE2 (signal peptide, CUB domain and EGF like domain containing 2)
- TRAPPC14 (trafficking protein particle complex subunit 14)
- PCNX2 (pecanex 2)
- SIAE (sialic acid acetylesterase)
- TFEB (transcription factor EB)
- RNF207 (ring finger protein 207)
- SRPRA (SRP receptor subunit alpha)
- CSRNP3 (cysteine and serine rich nuclear protein 3)
- GBA2 (glucosylceramidase beta 2)
- DLAT (dihydrolipoamide S-acetyltransferase)
- GALNS (galactosamine (N-acetyl)-6-sulfatase)
- UBQLN2 (ubiquilin 2)
- NDUFAF5 (NADH:ubiquinone oxidoreductase complex assembly factor 5)
- TSPAN10 (tetraspanin 10)
- TMEM208 (transmembrane protein 208)
- BTBD1 (BTB domain containing 1)
- UFL1 (UFM1 specific ligase 1)
- SCN1B (sodium voltage-gated channel beta subunit 1)
- MTFMT (mitochondrial methionyl-tRNA formyltransferase)
- SERPINH1 (serpin family H member 1)
- MTRF1L (mitochondrial translation release factor 1 like)
- SHANK1 (SH3 and multiple ankyrin repeat domains 1)
- CMSS1 (cms1 ribosomal small subunit homolog)
- HLA-DRB1 (major histocompatibility complex, class II, DR beta 1)
- VMA22 (vacuolar ATPase assembly factor VMA22)
- INO80C (INO80 complex subunit C)
- CDK7 (cyclin dependent kinase 7)
- SDHD (succinate dehydrogenase complex subunit D)
- C9orf78 (chromosome 9 open reading frame 78)
- TOR1B (torsin family 1 member B)
- ATP6V1A (ATPase H+ transporting V1 subunit A)
- ZNF512B (zinc finger protein 512B)
- ASXL1 (ASXL transcriptional regulator 1)
- HNRNPM (heterogeneous nuclear ribonucleoprotein M)
- TRIO (trio Rho guanine nucleotide exchange factor)
- CGGBP1 (CGG triplet repeat binding protein 1)
- ACAD8 (acyl-CoA dehydrogenase family member 8)
- NEDD1 (NEDD1 gamma-tubulin ring complex targeting factor)
